# LJP007 HA1E 24H-SB-525334-10

Organism: Homo sapiens
Source: Enrichr library LINCS L1000 Chem Pert
Set type: genes differentially expressed after treatment with a drug or compound
Resource: https://clue.io/

Up-regulated or higher (39):
- FGF13 (fibroblast growth factor 13)
- CHL1 (cell adhesion molecule L1 like)
- ARHGAP29 (Rho GTPase activating protein 29)
- CLU (clusterin)
- BCL6 (BCL6 transcription repressor)
- FZD7 (frizzled class receptor 7)
- NPY (neuropeptide Y)
- AZGP1 (alpha-2-glycoprotein 1, zinc-binding)
- LOC100505650
- EEF1A2 (eukaryotic translation elongation factor 1 alpha 2)
- RAB27A (RAB27A, member RAS oncogene family)
- SLC27A2 (solute carrier family 27 member 2)
- CCND1 (cyclin D1)
- NID2 (nidogen 2)
- S100A1 (S100 calcium binding protein A1)
- RETREG1 (reticulophagy regulator 1)
- SERPINA1 (serpin family A member 1)
- EREG (epiregulin)
- CLDN3 (claudin 3)
- PAX8 (paired box 8)
- GAB2 (GRB2 associated binding protein 2)
- NAMPT (nicotinamide phosphoribosyltransferase)
- MAP7 (microtubule associated protein 7)
- PERP (p53 apoptosis effector related to PMP22)
- NNMT (nicotinamide N-methyltransferase)
- FOLR1 (folate receptor alpha)
- PIP (prolactin induced protein)
- CA2 (carbonic anhydrase 2)
- NECTIN3 (nectin cell adhesion molecule 3)
- CAV2 (caveolin 2)
- ADIRF (adipogenesis regulatory factor)
- DPP4 (dipeptidyl peptidase 4)
- SLC2A3 (solute carrier family 2 member 3)
- GLDC (glycine decarboxylase)
- RPL38 (ribosomal protein L38)
- PDE4B (phosphodiesterase 4B)
- PON2 (paraoxonase 2)
- AKR1C1 (aldo-keto reductase family 1 member C1)
- FOXC1 (forkhead box C1)

Down-regulated or lower (45):
BNIP3L, RPS4Y1, TNS1, MARCKS, ZIC1, SRP72, EDN3, PDGFRA, ALDH1A3, SLC16A3, SQLE, TPM1, RBP1, ITGBL1, PLN, EFS, DEPTOR, HMGCS1, PLOD2, JCHAIN, TAGLN2, THBS1, IGFBP3, EFEMP1, IER3,
GNAS, TIMP3, MGP, ADH1B, FAM162A, CYTH1, SERPINE1, TUBA4A, TENT5A, LOX, SMAD7, GGH, PLPP3, SPINK1, MSMO1, CYP1B1, AK4, PDGFC, FKBP11, SNX7
